Organism: Homo sapiens
Source: BioGRID ORCS
Library: Extended Knockout Library (EKO) (CRISPRn, knockout, Cas9)
Format: Pool, positive and negative selection
Genes scored: 20638
Analysis: MAGeCK-MLE
Hit criterion: Score.2 (FDR) < 0.05
Study: Chagraoui J (2021), PMID 33417871

Hits (546):
IKZF1, KAT7, chr16:68160350-68160513, PLCB1, HDAC2, KBTBD4, PPP3R1, PPP3CA, PTAFR, TBL1XR1, GNAQ, IRF8, NFATC3, RIC8A, FOSL2, MEN1, HNRNPAB, ITPR1, COP1, CAND1, IRAG2, GNA15, ITPRID2, BRD1, SPEN,
ATG2A, LPAR5, EED, MEF2D, DET1, BRD2, SMCHD1, MCTS1, BRD8, TRIB1, DNAJA1, ZBTB16, MRGBP, GABPB1, KDM2A, TLE4, PAN2, CUL3, EZH2, JADE2, CDKN1A, TIPARP, USP15, GRIP2, SIK3,
AHSA1, PHF2, ITPR2, SEC14L1, NAA40, ERGIC3, HDAC1, PAN3, RPLP0, ATP6V1H, PRAMEF16, PGAM1, VAMP7, DUT, RPL23A, VEZT, ALAS1, RPS7, RPL3, ROCK1, XRCC6, TOMM20, SNRPA1, INTS11, UBE2K,
CSF2RA, AARS1, GMPPB, RFC1, MTRF1L, MED1, RPL32, RPL6, ACTB, CHP1, TBCD, RPLP1, LIAS, TPT1, PCBP2, ARIH1, ARHGAP45, TRUB2, CYC1, PPP1R35, RPL4, HARS1, RAN, MMS19, PSMA7,
MED27, MRPS12, NIPBL, OAZ1, RPL23, EXOSC4, EP300, RPS25, OSBP, SEC63, YBEY, MBTPS2, POLR2J, DDX49, HSPA14, AFG3L2, DAP3, CMIP, RAD21, TAFAZZIN, AUP1, MRPS18B, NAA15, PQBP1, RPL35,
DDX39B, PGD, PTPN23, UROD, TRMT112, NUBP1, SSBP4, DNAJC11, PPP2R3C, NRF1, IPO11, MTG1, MICOS13, CEBPZ, RABGGTA, UBAC1, MCM9, TUFM, RPL17, SOS1, PRPF31, NCAPG, AAMP, CCT7, RPP38,
PRPF3, CSNK1A1, IRS2, CTCF, NCAPD3, NUTF2, RIOK1, RBM18, COL28A1, RAD51C, UCHL5, CHAF1B, HNRNPL, IPO7, RRP9, HSPA8, RPS6, NUFIP1, PYROXD1, MCAT, USP17L12, NUDC, BUB1, EIF2AK1, LCP1,
GNB1L, SACM1L, EHD3, AK2, PCYT1A, LIPT1, ILF2, BORCS8, PRIM1, NDUFB11, RBM5, UTP15, ZNF217, KMT2D, ELAC2, VPS25, MYC, CHMP4B, RPLP2, DTL, CLTC, SDHB, TPM2, DDX5, GTF3C1,
INTS1, SF3B5, PUS1, CDC123, DNAAF10, COQ4, PRMT1, RPL38, WEE1, TSEN15, IKBKB, GET1, TBCB, PI4KB, DIMT1, GFM2, PNKP, CDIN1, GTF3C3, DARS1, MRPL57, POLR3E, DNAJC13, NPLOC4, ZFR,
WDR1, NXF1, IBA57, ORC6, TIMMDC1, DDX1, RPL37, TEDC1, MRPS30, XPO6, ELP1, MAK16, TEN1, GEMIN8, TOP1, NOP9, MAD2L1BP, NDUFB8, ERCC3, BUB3, NDUFA1, CHD8, GTF3A, DDX39A, HSCB,
CERS2, MRPL28, SNRPE, KNTC1, PIK3C3, PKNOX1, RPL18A, SECISBP2L, NCAPD2, NAT10, MYBBP1A, URB2, TAF5L, MRM2, BTAF1, GGPS1, CCNA2, EHMT1, RSRC2, WDR83, FECH, HAUS7, COX18, GNL3L, OSGEP,
RHOA, KIF18A, RANGAP1, RFC5, PPP6C, TFRC, TRAPPC5, RPA1, NIP7, SKA3, USP39, POLR1F, CNOT1, TONSL, ZNHIT3, MRPS6, ADSS2, PLK1, DHX33, SMC1A, COMMD2, WARS2, REXO2, TRMT6, GSPT1,
PSMC2, UTP23, RBMX, SMNDC1, DPH2, TERF2, CDK6, XPOT, RRM1, HARS2, CSNK2B, ARNT, PWP2, TCOF1, PDCD2L, USP5, HDAC9, ATP6AP1, PKM, XRCC2, GINS2, SRSF7, EARS2, CUL1, MRPL43,
WDR4, KTI12, PPCDC, ACAD9, NRDE2, TBCA, CHKA, RTEL1, GEMIN4, SETDB1, DPH1, HAT1, SLC11A2, FARSA, NFS1, MTOR, MTBP, TAMM41, POLD1, NDOR1, EIF6, SMARCD2, RABGGTB, PPP4C, POLR2A,
SGF29, SUPT5H, RUNX1, RPS28, SNAPC4, CIP2A, MED21, TIPRL, PHAX, MRPS25, USP7, PES1, CNOT2, NDUFAF3, ANAPC4, PSMD2, TELO2, RTTN, RPL35A, ALAD, KRI1, IARS1, SRSF2, NDUFAF5, EXOSC1,
PRR35, CCT2, XPO5, PPP2R1A, NOC2L, QRSL1, SRBD1, DCLRE1B, SRRM1, DNAJC2, FARS2, PSMG2, RPP21, ACTR1A, LIG1, USP37, DNMT1, POLD3, AASDHPPT, TADA2B, PRPF39, VCP, CDC23, TARS1, VAPA,
FANCE, NAA25, LIG3, ORC3, BUD31, POLE, SF3B3, TPI1, NOL6, PDCD7, SEC13, BRD9, COX6B1, AP2M1, KANSL2, XRCC3, RPL13, MCM6, MRPL9, RNMT, ABCB7, TXNL4A, RPL11, ADSL, LAS1L,
ETV5, LAMTOR2, NARS1, DPH3, RAD51D, MTREX, AIFM1, SNU13, INTS9, HMGCR, NLE1, WDR7, LETM1, METTL17, ERCC2, ESPL1, RPTOR, INTS3, HEATR1, TUT1, RPS16, DPAGT1, PCBP1, CDK9, WDR74,
DAXX, NCKAP1L, NMT1, RPL36, PSMG3, WARS1, TUBGCP5, RIF1, SNORD95, URB1, TAF1C, ESCO2, LYL1, GTF3C2, FARSB, DTYMK, SLC5A3, CDC16, FBXW11, DNAJA3, DCTN5, DDX23, DCAF1, MED18, MVD,
UTP25, POLE3, EIF4G1, GNAS, NOP16, ACTR3, FZR1, ARGLU1, TIMM10, NUP85, CD2BP2, AP2S1, MCM5, POLR1B, CCNC, KARS1, POLA1, TSR2, PPAN, CSF2RB, NSMCE3, EIF3B, VMA12, FAAP100, KIF11,
MYB, EHMT2, RNASEH2A, RBM14, PRPF6, CEBPE, CEBPD, PDCD2, MPHOSPH8, SARS1, MED24, NOTCH2NLA, RTCB, KIN, CEBPA, TTC27, MCMBP, CCT3, YRDC, RNGTT, MTPAP, TMED10, PTPMT1, NUCLEOLIN, METTL1,
DDOST, SMARCB1, IMP3, ZBTB11, TIMELESS, GNL3, EIF4A3, MCM7, KLF16, RARS1, AK6, chr17:73321978-73322101, chr19:41939176-41939339, chrX:74289125-74289289, chr15:91420756-91420845, RCOR1, chr2:198257695-198257912, UTP20, chr15:43018294-43018358, chr7:65595730-65595829, chr4:3952865-3952946

Screen: Increased/decreased drug resistance in OCI-AML-1, UM171 800 nM
Hit genes with a positive beta score show increased resistance to UM171 upon KO|Hit genes with a negative beta score show increased sensitivity to UM171 upon KO
Cells: OCI-AML-1 (Acute Myeloid Leukemia Cell Line)
Setup: Drug Exposure, 14 Days, UM171 800 nM
Phenotype: response to chemicals
